# Bisoprolol (hemifumarate)_PANC-1

Organism: Homo sapiens
Source: Harmonizome dataset Tahoe Therapeutics Tahoe 100M Perturbation Atlas
Set type: drug perturbation
Association: gene-drug perturbation associations by differential expression of gene following drug perturbation
Measurement: gene expression by RNA-seq

Bisoprolol (hemifumarate) perturbation in PANC-1 cell line (Tahoe Therapeutics)

Increased expression (100):
- VCL (vinculin)
- ACTN4 (actinin alpha 4)
- RPS16 (ribosomal protein S16)
- SEMA4B (semaphorin 4B)
- TM4SF1 (transmembrane 4 L six family member 1)
- WWTR1 (WW domain containing transcription regulator 1)
- PITPNC1 (phosphatidylinositol transfer protein cytoplasmic 1)
- ITGA2 (integrin subunit alpha 2)
- IMMP2L (inner mitochondrial membrane peptidase subunit 2)
- PLEKHG2 (pleckstrin homology and RhoGEF domain containing G2)
- SMYD3 (SET and MYND domain containing 3)
- ZNF780B (zinc finger protein 780B)
- RPS24 (ribosomal protein S24)
- SAMD4B (sterile alpha motif domain containing 4B)
- GCNT2 (glucosaminyl (N-acetyl) transferase 2 (I blood group))
- TBC1D8 (TBC1 domain family member 8)
- SLC35F3 (solute carrier family 35 member F3)
- ASPH (aspartate beta-hydroxylase)
- ARHGAP29 (Rho GTPase activating protein 29)
- RPLP2 (ribosomal protein lateral stalk subunit P2)
- CARD18 (caspase recruitment domain family member 18)
- NFE2L2 (NFE2 like bZIP transcription factor 2)
- RPLP1 (ribosomal protein lateral stalk subunit P1)
- NPAS2 (neuronal PAS domain protein 2)
- ZBTB20 (zinc finger and BTB domain containing 20)
- SPRED2 (sprouty related EVH1 domain containing 2)
- CD44 (CD44 molecule (IN blood group))
- VMP1 (vacuole membrane protein 1)
- AHNAK2 (AHNAK nucleoprotein 2)
- ZFAND3 (zinc finger AN1-type containing 3)
- THSD4 (thrombospondin type 1 domain containing 4)
- EFNA5 (ephrin A5)
- EXT1 (exostosin glycosyltransferase 1)
- SMURF2 (SMAD specific E3 ubiquitin protein ligase 2)
- BCL2L1 (BCL2 like 1)
- ITGB5 (integrin subunit beta 5)
- NCEH1 (neutral cholesterol ester hydrolase 1)
- RASAL2 (RAS protein activator like 2)
- OSMR (oncostatin M receptor)
- KLF6 (KLF transcription factor 6)
- SLC4A7 (solute carrier family 4 member 7)
- FAF1 (Fas associated factor 1)
- ATP9B (ATPase phospholipid transporting 9B)
- EIF4G3 (eukaryotic translation initiation factor 4 gamma 3)
- NUP98 (nucleoporin 98 and 96 precursor)
- FHL2 (four and a half LIM domains 2)
- NT5E (5'-nucleotidase ecto)
- EXOC6B (exocyst complex component 6B)
- ATG10 (autophagy related 10)
- RABGAP1L (RAB GTPase activating protein 1 like)
- RPL36A (ribosomal protein L36a)
- SAMD4A (sterile alpha motif domain containing 4A)
- SATB2 (SATB homeobox 2)
- DNMBP (dynamin binding protein)
- ITGB1 (integrin subunit beta 1)
- BMAL2 (basic helix-loop-helix ARNT like 2)
- TPT1 (tumor protein, translationally-controlled 1)
- DSCAM (DS cell adhesion molecule)
- APP (amyloid beta precursor protein)
- SPIDR (scaffold protein involved in DNA repair)
- KDM3A (lysine demethylase 3A)
- SPRY4 (sprouty RTK signaling antagonist 4)
- FBXL17 (F-box and leucine rich repeat protein 17)
- CELF1 (CUGBP Elav-like family member 1)
- DDAH1 (dimethylarginine dimethylaminohydrolase 1)
- AP2B1 (adaptor related protein complex 2 subunit beta 1)
- SCD (stearoyl-CoA desaturase)
- RPL38 (ribosomal protein L38)
- ERRFI1 (ERBB receptor feedback inhibitor 1)
- BMERB1 (bMERB domain containing 1)
- LPP (LIM domain containing preferred translocation partner in lipoma)
- UBR4 (ubiquitin protein ligase E3 component n-recognin 4)
- GPRC5A (G protein-coupled receptor class C group 5 member A)
- ELL2 (elongation factor for RNA polymerase II 2)
- CAVIN1 (caveolae associated protein 1)
- DOCK1 (dedicator of cytokinesis 1)
- AHNAK (AHNAK nucleoprotein)
- WWOX (WW domain containing oxidoreductase)
- PRELID2 (PRELI domain containing 2)
- SENP5 (SUMO specific peptidase 5)
- SMAD3 (SMAD family member 3)
- BMP6 (bone morphogenetic protein 6)
- EXOC4 (exocyst complex component 4)
- STK4 (serine/threonine kinase 4)
- MCL1 (MCL1 apoptosis regulator, BCL2 family member)
- RABGEF1 (RAB guanine nucleotide exchange factor 1)
- MBD5 (methyl-CpG binding domain protein 5)
- AOPEP (aminopeptidase O (putative))
- TRIM66 (tripartite motif containing 66)
- CDK13 (cyclin dependent kinase 13)
- AGAP1 (ArfGAP with GTPase domain, ankyrin repeat and PH domain 1)
- DOCK5 (dedicator of cytokinesis 5)
- MAP3K10 (mitogen-activated protein kinase kinase kinase 10)
- EGR1 (early growth response 1)
- ARB2A (ARB2 cotranscriptional regulator A)
- CSNK1A1 (casein kinase 1 alpha 1)
- ARHGEF28 (Rho guanine nucleotide exchange factor 28)
- GNB1 (G protein subunit beta 1)
- NFAT5 (nuclear factor of activated T cells 5)
- NPC1 (NPC intracellular cholesterol transporter 1)

Decreased expression (100):
VIM, AKAP12, PTMA, PABPC1, GAPDH, HSP90B1, HSP90AB1, SERPINE1, UACA, FBL, S100A6, ERO1A, PDIA3, ZFP36, P4HA1, LDHA, YBX1, FTL, KTN1, KCNMA1, FMNL2, HMGA1, ADM, DDIT4, ZCCHC7,
PHLDA1, HSPD1, EEPD1, SMG1, PFN1, FTH1, PCBP2, GOLGA4, NUCKS1, PDIA6, TMEM123, P4HB, CD109, PKM, WASF2, APLP2, SNX14, CENPF, FOSL1, POTEF, TRIO, SERBP1, SEPTIN7, RPS6, LRPPRC,
CCNL1, TMSB10, MTHFD2, SNX3, TAF1D, SOX9, TOP2A, RBM3, DSTN, IBTK, HILPDA, XPO1, EEF1G, GARS1, UBC, PLOD2, CANX, PTPRJ, BZW2, TPM2, EIF4G2, PPDPF, SET, SRP54, TTC3,
SPINT2, CSDE1, GSPT1, PTP4A2, MRPS6, RPL23, RBPJ, IFITM3, RDX, UBR2, PKN2, MYOF, NFIX, LOC112694756, CBX3, SMC3, ARRDC3, TPD52, EIF4G1, ESYT2, SETD5, MAP3K2, PPFIBP1, NFKBIA, STC2
